Gene set: AC016747.3-ASO_G0212978_03-DEGs
Species: Homo sapiens
Database: Enrichr library FANTOM6 lncRNA KD DEGs
Set type: genes differentially expressed after knockdown, knockout, mutation or overexpression of the named gene
Resource: https://fantom.gsc.riken.jp/6/

Up-regulated or higher (170):
ACADSB ACOX2 ADAMTS19 AHNAK2 ANKRD13C-DT ARMCX1 ARMCX2 ARSD ATP5MGL BBS2 BDH2 BHLHE41 BTBD2 BTG2 C1R CCDC69 CCDC85B CCPG1 CDO1 CEBPD CFAP300 CITED2 CLEC3B CMBL CREBRF
CRYL1 CTF1 CYP27A1 DDR1 DENND6B DHX40 DKK1 DNAH11 DNAJC18 DNAJC4 DTX4 DYNC2LI1 EIF4EBP3 EMX2 EPAS1 F10 FAM131C FAM162A FBLN1 FBXO25 FBXO32 FGF7 FIBIN FKBP1C FN3K
FOXL2 FTH1P2 GASK1B GBA1 GLRB GMPR GPRASP1 GREM1 GSTA4 HCLS1 HDDC3 HEBP1 HSD17B14 HSD17B4 ISCU KCNQ3 KRT19 LAMA5 LDAF1 LINC01550 LIPA LNCTAM34A LPAR3 LRATD1 LRRN3
LXN LY6S-AS1 MDP1 MEG3 MEST MGARP MIR4653 MLKL MTHFR MTUS1 NAMPT NCKAP5-AS2 NFE2L3 NIT2 NR1H3 NT5E NUDT7 OAS2 ORAI3 PAK3 PAPSS2 PARP9 PBXIP1 PCYOX1L PDCD4
PGM1 PHLDA1 PLA2G3 PLAAT4 PLCD3 PLD1 PLEKHG1 PLTP PNPO PNRC1 PPP1R3C QPRT RBM43 REEP2 RETSAT RGS2 RHBDF2 RILP RNA5SP155 RNASEL RPL12P12 RPL14P1 RPL21P53 RPL4P3 RPL7AP6
RPS3A RPS6P1 RTL5 SAP30-DT SCARB1 SCIRT SELENBP1 SEMA3B SEMA3D SIAE SIRT3 SLC14A1 SLC16A14 SLC16A4 SLC38A2 SLC7A8 SLFN5 SMO SMPDL3A SNORD32A SPATA20 SRPX2 STAP2 STARD10 SYNPO
SYT11 TCEAL7 TCF21 TCIM TGFBI TMEM154 TMEM8B TNS2 TNS2-AS1 TRANK1 TSPAN10 TTC12 TXLNB UFL1 VAT1L VSIR VWA5A XPC ZBTB37 ZNF337

Down-regulated or lower (293):
ABLIM1, ADCY3, ADGRA3, AFG2A, AFG3L1P, AHCTF1, AHCYL2, ALDH3B1, ANKHD1, APCDD1L, APCDD1L-DT, ARF3, ARHGAP31, ARHGAP32, ARHGEF10, ARL10, ARL13B, ASAP1, ATP2A1-AS1, ATP8B1-AS1, AURKB, BCKDHB, BCL2L12, BLM, BMPR1A,
BMS1, BOC, BOLA1, BTBD9, C19orf48P, C1orf21, C2CD2, C2orf74-DT, C4orf46, CAMK4, CASC2, CCDC92, CCN2, CCND1, CCNE2, CDC45, CDCA3, CDCA4, CDCA5, CDK15, CDK6, CDKN2D, CDT1, CENPL, CENPN,
CEP128, CEP152, CERS6, CHAF1B, CHCHD6, CHFR, CHST11, CHTF18, CKMT2-AS1, CKS1B, CLASP2, CLIP4, CLMB, CNOT10, COL4A2, COL5A3, COMMD10, CPAP, CPNE2, DBF4B, DCLK1, DCTPP1, DDX11, DLG5, DNAJA2,
DNMT1, DOCK4, DOP1A, DYRK4, DZIP3, E2F1, ECE1, ECT2, EFCAB5, EPHB2, EPS8, ERI1, ESPL1, EVA1A, EXOSC3, EXTL2, FAM110A, FAM133B, FAM20B, FAM222A, FANCI, FGF1, FGF2, FGF5, FGFRL1,
FKBP5, FTX, FUT8, GAK, GCN1, GIPC2, GLI1, GLI2, GLS, GLYATL2, GLYCTK, GNB5, GPR108, GPRIN1, GRIA3, GRK6, GSTCD, GUK1, H2AC11, H2AC20, H2BC11, H2BC4, HDAC4, HIRIP3, HLCS,
HNRNPR, IER2, IFT43, IMPA2, ING2, ITFG1, ITPKB, JPH2, KANSL3, KAT6B, KCTD20, KDM4B, KIAA1328, KIF21A, KIF22, KNSTRN, KYAT1, LARS2, LBR, LHFPL6, LNPEP, LOC105376156, LOC107984974, LOXL1-AS1, LPCAT1,
LRR1, LRRC20, LRRC32, LYAR, MAGI1, MAN1A1, MAP2K5, MAPRE2, MAZ, MCC, MIR3143, MIS18A, MPHOSPH6, MPHOSPH9, MRTFA, MTMR1, MTR, MYCBP2, MYO5A, NAE1, NAF1, NCALD, NCK2, NDUFS7, NEGR1,
NGF, NGRN, NOP9, NRP1, NSDHL, NSUN4, NT5DC4, NTM, NTNG1, NUDT5, NUP155, ORC1, ORC6, PAFAH1B1, PAK2, PAK4, PBX3, PCED1B, PCM1, PCNT, PDGFRB, PHACTR1, PIMREG, PNPLA4, POLA1,
POLD1, POLD3, POLG, PPAT, PPFIBP1, PPP2R1A, PRELID2, PRKCA, PRKCI, PRPS1, PSMC3IP, PTPMT1, PUM2, PYGB, QTMAN, RABGAP1L, RAP2B, RAPGEF6, RBBP8, RBFA, RBM18, RHOG, RICTOR, RIMKLB, RMI1,
RNF121, RNF144A, RNF213, RNGTT, ROR1, RPS6KA5, RSU1, RTN4IP1, RUBCN, SATB2, SEPTIN10, SETD3, SETX, SFSWAP, SHFL, SIPA1L3, SLC19A1, SLC24A3, SLC25A26, SLC30A6, SLC33A1, SLC35D1, SLC4A8, SLC71A2, SLIT2,
SMYD5, SNRK, SNX15, SP2, SPATA33, SPOP, SPRY4-AS1, ST6GALNAC3, STK10, STX18, STXBP6, SVIL, SYNJ1, TANC2, TBC1D1, TIMM21, TMEM184B, TMEM51, TMEM71, TNFRSF6B, TNRC6C, TROAP, TULP4, UBE2S, UBE4B,
USP24, USP34, UVRAG, UVSSA, VKORC1L1, WDFY3, WDR62, WWC2, WWP2, ZBED4, ZC3H14, ZC3H3, ZNF138, ZNF367, ZNF418, ZNF678, ZNF718, ZNF850
